# RPS6KA5 knockdown 96h A549

Organism: Homo sapiens
Source: Enrichr library L1000 Kinase and GPCR Perturbations
Set type: genes differentially expressed after knockdown, knockout, mutation or overexpression of the named gene
Resource: https://clue.io/

Up-regulated or higher (300):
AAK1 ABCD2 ABHD6 ADAR ADAT1 ALDH1L1 ALDOC ALG13 ALOXE3 ANGEL2 ANKRD49 ANXA2P3 APBB3 ARHGAP33 ARHGEF1 ARR3 ASIC2 ATN1 ATOSB ATP1A3 ATP5PB B3GALT5 BAIAP2L2 BAZ2A BCL3
BEST1 BMP10 BMP2 BMP3 BMP8B BMPR1B BTN3A1 C11orf21 C11ORF48 C9ORF38 CA5BP1 CACNA1C CACNA1E CACNB2 CAMK1G CAPN10 CAPN15 CASP4 CBLL1 CBX8 CCDC57 CD22 CDA CDC37 CDC42BPB
CDKL5 CEP152 CEP164 CEP41 CFI CHMP1B CHRNB2 CHRNE CIITA CNOT2 CSF3 CSH1 CSHL1 CTLA4 CTNNA3 CXCR1 CXCR6 CXXC4 CYRIB DCAF1 DCHS2 DCUN1D2 DGKB DKC1 DKFZP434A062
DLG4 DNAH3 DNASE1 DOK3 DPP4 DYRK1A EFNA2 EIF1 EIF4G1 ELF4 EMX1 EPN1 ERN1 ETV2 ETV3 EXOC2 FAM215A FAM234B FASN FBXO21 FBXO22 FER FHL3 FYCO1 FZD6
GABARAPL2 GABRB2 GCKR GDF11 GLP1R GNAT2 GOLGA8G GPR162 GPR31 GRM2 GRM7 GUCY1A2 GUF1 GUK1 H2AC15 HBEGF HEMK1 HLA-DRB4 HOXA3 HRH3 HS2ST1 HSP90AB1 HTR2C HUWE1 IARS1
IFNA6 IFT38 IGF2-AS IGFBP7 IL15RA IL16 IL18BP IL18RAP IL1RAPL2 INTS1 INTS12 IST1 KCNA6 KCNJ6 KDM4A KIR2DL1 KIR2DL2 KLF11 KLF15 KLHL35 KRT8 KRT85 KSR1 LAIR2 LENEP
LGI2 LHX6 LINC00474 LOC100093698 LOC100128640 LOC100131532 LOC157562 LOC257152 LOXL3 LPCAT3 MAP2K2 MAPK8 MASP2 MBD1 MED12 MED25 MEFV METTL22 MGAT4B MMP17 MMP25 MMP27 MPPED2 MRPS11 MTM1
MTSS2 MYO9B MYT1 NAIP NAPG NCALD NCLN NCR1 NCSTN NDOR1 NDST1 NEU3 NFATC3 NIPA2 NLE1 NOTCH3 NPRL3 NR2C1 NTN3 NUPR1 OFD1 PACC1 PAMR1 PAWR PDE4B
PDK2 PIDD1 PIK3C2B PIN1P1 PKD1P1 PKNOX1 PLA2G2D PLAC4 PLEKHG3 POLH POTEKP PPIL6 PPP1R10 PPP4R4 PREX2 PRKACG PRMT7 PRSS12 PSMD5 PSME3IP1 PTPRH PZP RAD51B RAP1GAP RASGRP1
RAX RCN2 RCVRN RGS6 RMND5B SAP30L-AS1 SCAND2P SCG2 SCN8A SEC24D SEC31A SERPINA3 SGCD SIGLEC5 SLC12A6 SLC38A7 SLC4A5 SMAD5-AS1 SMIM2 SNHG20 SNRNP70 SNRPD2 SNTG2 SPART SPTB
SSTR3 ST8SIA5 STEEP1 SUSD4 SYP SYT12 TAAR2 TAF1 TAPT1 TARS2 TAS2R14 TBC1D30 TBC1D9B TBX10 TEX15 TEX41 TKFC TLE6 TLN1 TMEM165 TMEM59L TMEM70 TNFRSF9 TNPO3 TOMM40
TPSG1 TRAFD1 TRAP1 TRIM52 TRMT44 TSHB TSNAXIP1 TTC28 TUBG2 UCHL5 UNC45A VANGL1 VPS53 VWA7 ZFHX2 ZNF236 ZNF3 ZNF335 ZNF419 ZNF506 ZNF518A ZNF7 ZNF770 ZNF816 ZNF862

Down-regulated or lower (300):
GALK2, KLRD1, TEP1, RPS14, RBBP9, KPNA3, SLC22A4, LFNG, UMOD, SLC9A3, GJC2, ADORA1, IKZF4, UNC5C, PCDHA10, KIF18B, RPLP0, FBXL15, CTRC, CCDC86, KHK, BRF2, NUP50, ZNF177, PBXIP1,
WNT6, PGM1, PTPRS, OXT, RPS13, CD68, POU3F4, KMT2D, USP15, ULBP2, ZNF783, SPTBN2, TRIM3, OGG1, WDR76, RPLP1, KRT83, GAPVD1, ASIP, MCM2, ZWINT, ATP1B1, NR2F6, NHERF2, SIGLEC8,
NADK, ZNHIT3, CLN5, HDGF, CRHR2, RNF7, PLSCR4, CT62, POLR3K, RUBCN, CENPI, ANKS1B, EDA2R, POU6F1, ENDOU, MRPS22, SAC3D1, MAP6D1, E2F1, VSTM4, SLC15A3, CAMLG, POLR2D, A4GALT, PTCH2,
CLTA, MYO1C, EXD2, TFPI2, MAPK8IP1, ACP5, TSPO2, GLCE, KLK13, LRRC75B, JADE2, CDC23, ARHGEF10L, INCENP, MLEC, IMP3, NSMCE4A, APPBP2, ANKS1A, AKAP3, ARL2, ESS2, CEPT1, LCT, TLR1,
RET, DEXI, CBX5, SGCB, MBL1P, ARNT, ST13, HAUS5, BTN1A1, SCAMP2, CDC7, ZNF557, RTF1, PAAF1, TMEM242, CCDC28B, SLC35E1, SLC22A6, KIAA1661, AOC2, STOML2, PARD6B, KDM4D, GTF2IRD1, PIK3R4,
ACRV1, ATP2B3, ATP6AP2, CDCA8, EMSY, PIWIL1, NUP188, RNGTT, PALB2, IPO8, C1orf174, EGFR, SMAGP, ITGAE, VAX2, ZMIZ1, GIPC1, SOX13, NPEPL1, PLK4, HS3ST1, LCAT, CAMSAP1, SNX11, APH1B,
NRIP2, MRPS18A, FLJ11710, ZNF606, HLA-DMA, NCF2, SLAMF1, AUNIP, CYP2F1, APOC4, PDGFRA, TSPAN1, RPS20, ID1, KIFBP, PRSS2, TIPARP, SRP14, TMEM106C, DUOX1, AKAP13, GABPA, CD177, API5, SLC26A1,
SLC22A2, HGC6.3, TAOK2, NPHS2, PDE7B, HSPA4L, EIF4EBP2, TUBA4A, ARMCX3, TSG101, TMPRSS2, PEPD, EPHB3, ZNF239, PSMC2, NOL10, KIF5C, CACNA1B, PRRC2A, PDE9A, PBLD, TNP1, KRT32, GDF15, NGLY1,
LRRC47, BHLHE40, PNLIPRP1, GPR135, PIWIL2, SIM1, BORCS8, MAGEA4, CTF1, FIP1L1, CLUL1, DPEP1, PLCL2, GMPS, OXCT2, WSCD1, WIPF1, MRPL20, CTSD, SMIM14, GLI1, TRIP12, MRPS34, PTGDR, KCND1,
FUT3, TP53TG5, CHRNA4, RASAL2, TNMD, CDHR5, RBM39, ZNF227, NKX3-2, CCT2, MTHFR, SLC16A8, ANAPC15, ZCCHC24, RECQL5, AP5S1, PSD, ERCC6L, MKRN7P, PRSS1, TEX13A, ZNF142, CFDP1, TREH, PHF10,
TOP3A, PAK4, CTNS, CNTLN, ZFP36L1, CYLC2, OSGEPL1, ANTXR1, PSMD4, RBMXL2, FCF1, ELP4, SAP130, SPRR2C, PAIP1, TFDP1, HCN2, ZNF484, OXA1L, PRDX3, RPN1, RPS2, NET1, HNRNPUL2, MFAP1,
USP27X, RPS15, HTR6, SYK, KRT33B, ALKBH4, C2CD2L, COQ8A, ANKRD7, CCDC88C, TSSK1B, ENOPH1, CRNN, GP9, BORA, HPS5, ARMC7, ADAMTS7, LDHAL6B, EVPL, MAP3K7, RLF, EXOSC2, VEGFB, NKX2-8
